Organism: Mus musculus
Source: Enrichr library Ligand Perturbations from GEO
Set type: genes differentially expressed after treatment with a ligand
Resource: http://www.ncbi.nlm.nih.gov/geo/

Up-regulated or higher (287):
Mrpl39, Ndufb6, Larp4b, Hhex, Gm3150, Ppib, Park7, Cyp2d9, Tpt1, Hsp90aa1, Rpl34, Ddc, Cyp2c29, Rps20, Nudt7, Gpx1, Ugt2b5, Akr1c6, Rpl31-ps17, Aldh6a1, Aldh1a1, 3930401B19Rik, Glyat, Atp5mc3, Lactb,
Atp5mj, Akr1c13, Dhrs4, Sgk2, Lpin2, Psmb7, Xist, Igfbp2, Scp2, Rps6-ps4, Cyb5a, C8b, Ssr3, Higd2a, Srp9, H2bc4, Acaa1b, Stbd1, Ces3b, Trp53inp2, Gm12191, Ftl1, H2bc13, Pabpn1, Ces1d,
Rpn1, Sord, Hsd3b7, Acat1, Rps11, Cat, Nherf1, Pdhb, Cyp7b1, Vcp, Chpt1, Pdia6, Sod1, Rps27l, Rps8, Apob, Psmb3, Chchd2, Mug1, Selenbp1, Lamp2, Creld2, Alb, Akr1c14, Hsd3b3,
Ndufa3, Calr, Iscu, Glo1, Fabp1, Atp5me, Gm10335, Cyp3a11, LOC100504949, 1200015M12Rik, Grhpr, Rab5if, Arl6ip1, Gsta2, Snrpe, Cyp2e1, Pdia3, Ptma, Rdh7, Ugt2b1, Apoa1, Hes6, Rpl39, Tspan12, Ces1f,
Cyp4a12a, Cept1, Pygl, Rpl36al, Acox2, Ndufs6, Alas2, Rida, Elovl3, Rplp1, Rpl14, Rps27a, Hadhb, Gstp1, Azgp1, Cox7a2, Nop10, Ero1a, Ttc39c, Phyh, Tsc22d1, Eef1b2, Lpin1, Elovl2, Sephs2,
Dnajb9, Ugt2b34, Prdx5, Cyp2d10, Cald1, Cela1, Pgrmc1, Nat8f5, Ptges3, Nme2, Acsl1, Cntd1, Ces2c, Apoa2, Acox1, Ndufv3, Hao1, Tmbim6, Fh1, P4hb, Gm6402, GM19420, Sec61g, Adipor2, Phlda1,
Cyp8b1, Clec2d, Akr1a1, Rpl13a, Coxfa4, Hsd3b2, Mup10, Cyp1a2, Hagh, Aox1, Aox3, Uox, Mcm10, Mug3-ps, Keg1, Pcbp1, Arl1, Rps23, LOC100044627, Gm10268, Inmt, Cyp4a14, Slc35b1, Ephx1, Atp6v0c,
Aldh1a7, Cyp4v3, Manf, Cox6c, Rpl35a, Cyp3a25, Sec23b, Alas1, Slc27a2, Lamp1, Hsd3b6, Cct6a, Morf4l1-ps1, Creb3l3, Ech1, Crot, Tmem243, Psmd2, Rpl4, Cox5a, Acadm, Tdo2, Rps14, Ndufa1, LOC100503721,
Uqcrb, Serp1, C6, Rpl10, Sdha, Slco1a1, Gm6788, Ndufb9, Ephx2, Pcnp, C8a, Ttr, Ndufa6, Akr1c12, Serpina1c, Hsd17b4, Dbi, Selenot, Cycs, Psmc4, Ugt3a2, Retsat, BC024137, Morf4l1, Dnase2a,
Xbp1, Pdcd5, Creg1, Rpl37rt, Klf9, Gm5805, Gm10221, Hsd3b5, Abcg2, Rpl23, Idh1, Ces1e, Eif5, LOC630855, Cyp2f2, Gclc, Cebpb, Gm19579, Atp5mk, Foxq1, Ehhadh, Rpl38, Serpina1b, Rps27rt, Sucla2,
Selenop, Csad, Arpc2, Cebpa, Hint1, Pnpla7, Ces2a, Abcd3, Top1, Oaz1, Rpl27a, Higd1c, Rbp4, Etfbkmt, Ndufb11, Psmd6, Errfi1, Slc25a20, Comt, Hsd17b11, Uqcrc2, Ugdh, Ca3, Rps29, Hspa5,
Rpl13, Atp5pf, Vmp1, Tuba4a, Mbl1, Cox6a1, Rps16-ps2, Adh4, GM19558, C9, Psmc2, Rps26

Down-regulated or lower (313):
Hgfac, Hrg, Gpt, Proz, Papss2, H2-L, Rnase4, Ebp, Aldob, Lcat, Saa2, Rps2, Got1, Serping1, Apof, C1s1, AW112010, Dpyd, Sds, Agmat, Rpl17-ps10, Lect2, Ccnd1, Cd5l, Slc40a1,
Acat2, Cpn1, Serpina10, Apoa4, Cyp3a13, Cyp17a1, Ppa1, Slc22a1, Asah1, Apoa5, Ctsh, Rpl41, Gjb1, Lipc, Gm4076, Lcn2, Slc22a26, Tmem176a, Gstt2, Cyp7a1, Ifitm3, Sqle, Dap, Cxcl12, Tm7sf2,
Psme2, Aqp9, Acss2, C2, Tmem205, Slc38a4, Agt, Msmo1, Rack1, Orm1, Mthfd1, Tmem176b, Ccl9, Mpc1, Nsdhl, Shmt1, Upp2, Bhmt2, Saa1, Gstk1, Serpinc1, Pbld1, Kng1, Cyp4f14, Gstt3,
Ebpl, Slc25a5, Fah, Hebp1, Rnf13, Ifitm2, Cyp2c54, Serpina3m, Igfbp1, Acot13, Rbp1, Dct, Ppp1ca, Lsr, Lpcat3, Ahsg, Mrpl12, Pah, Orm2, Acat3, Gm8225, Cyp2a5, Nnmt, Plbd1, Rdh9,
Echs1, H2ac18, Pxmp2, Sqor, Fetub, Igtp, Gch1, Serpina3n, G0s2, Cyp3a41b, Hal, Igf1, Ces1c, Mup7, Itih3, Actg1, Methig1, Gamt, Fabp5, Apom, C1qa, Oaz1-ps, Gckr, Slc2a2, Hp,
Pzp2, E430024C06RIK, Ugt1a10, Cyp2b13, Spp2, Cyp2c70, Adtrp, Hacd3, BC089597, Agxt, Ass1, Apon, Gnmt, Mup3, Gcdh, Sc5d, F7, Ndrg2, Decr2, Slc25a11, Sdc2, Tmt1b, Nr1i3, Hmgcs1, Cisd1,
Erg28, Cfi, Cyp2c50, Sult3a1, Cyp2b9, Angptl3, Hamp, Fgb, Cyp2c68, Gulo, Prlr, Fmo1, Rtn4, Sult2a2, Echdc3, F13b, Pon1, Itih2, Fdps, Tpi1, Pctp, Chchd2l2, Fmo3, Bnip3, Vtn,
Rnaset2a, Aldh1b1, Serpinf1, Lyz2, Fads2, Eno1b, Slc22a27, Sqstm1, Vnn3, Nat8f2, Nit2, Tmem97, Aldh8a1, Sdc1, Slco1a4, Mt2, Itih1, Clec4f, Kyat3, Cd1d1, Abcg5, Nat8f1, C1qc, Cyp2c37, Lrg1,
Gc, Cmbl, Aldh4a1, Grn, Slc38a3, Gapdh, Por, Lyz1, Tlcd2, Hadh, Slc16a7, Atp5mc1, Ang, H2-Q10, Oat, Ctsb, Tapbp, Tat, Ctsl, Ceacam1, Fgl1, Slc37a4, Gm12481, Tm4sf4, Aldh1l1,
Mt1, Pcna, Scpep1, Lbp, GM3601, Cth, Ambp, Hamp2, Sardh, Crp, Tst, Tecr, Acnat2, Qdpr, Bkgd, Ak3, Cyp2c38, Dhcr7, Rpl17-ps9, Bckdhb, Hacl1, Abhd14b, Gstz1, Fdft1, Fn1,
Afm, H2-T23, Bhmt, Ces1g, Mat1a, Got2, Aqp8, Slc29a1, Sult1d1, Mbl2, Tcn2, Pemt, Dgat2, Asgr1, Gstt1, Gm13363, Prdx3, Mpc2, Bphl, Mrpl27, Apcs, Nadk, Laptm4a, Hgd, Glul,
C4b, Ttc36, Haao, Acot3, Cyp2a12, Slc10a1, Cd302, Hpx, Cyp2d26, Ubb-ps, Asl, Itih4, Plpp3, Pnp, Rplp2, Lgals9, Hpd, Ctsc, Rarres2, Scd1, Cyp27a1, Fcna, H2-K1, Bsg, Serpina6,
C3, Pla1a, Tmsb4x, Vsig4, Serpind1, Serpinf2, Akr1d1, Prodh, Dcxr, Ttpa, Pcbd1, Apol9b, Sult1a1

Gene list: testosterone_mouse_liver_GSE13388_ligand:158
Study: GSE13388
